BRD-K33272502_DG-041_A375_24.0_h_40.0_um
Homo sapiens, Harmonizome dataset LINCS L1000 CMAP Signatures of Differentially Expressed Genes for Small Molecules

Set type: small molecule perturbation
Association: gene-small molecule associations by differential expression of gene following small molecule perturbation
Measurement: gene expression by L1000 assay

Increased expression (128):
- RNASE4 (ribonuclease A family member 4)
- SEC24A (SEC24 homolog A, COPII component)
- CDKN1A (cyclin dependent kinase inhibitor 1A)
- HMOX1 (heme oxygenase 1)
- COL8A2 (collagen type VIII alpha 2 chain)
- DNAJB9 (DnaJ heat shock protein family (Hsp40) member B9)
- VEGFA (vascular endothelial growth factor A)
- CLDN3 (claudin 3)
- CARS1 (cysteinyl-tRNA synthetase 1)
- PDLIM5 (PDZ and LIM domain 5)
- NUPR1 (nuclear protein 1, transcriptional regulator)
- PDGFC (platelet derived growth factor C)
- UGDH (UDP-glucose 6-dehydrogenase)
- ARF4 (ARF GTPase 4)
- UGT2B17 (UDP glucuronosyltransferase family 2 member B17)
- PLA2G4A (phospholipase A2 group IVA)
- RUBCNL (rubicon like autophagy enhancer)
- PTX3 (pentraxin 3)
- DNAJB2 (DnaJ heat shock protein family (Hsp40) member B2)
- SEC31A (SEC31 homolog A, COPII component)
- MIR22HG (MIR22 host gene)
- HERPUD1 (homocysteine inducible ER protein with ubiquitin like domain 1)
- SIK1 (salt inducible kinase 1)
- CD55 (CD55 molecule (Cromer blood group))
- TFPI2 (tissue factor pathway inhibitor 2)
- ZFP36 (ZFP36 zinc finger CCCH-type)
- HSPA13 (heat shock protein family A (Hsp70) member 13)
- ODR4 (odr-4 GPCR localization factor homolog)
- NT5E (5'-nucleotidase ecto)
- JUN (Jun proto-oncogene, AP-1 transcription factor subunit)
- MEST (mesoderm specific transcript)
- MUC5B (mucin 5B, oligomeric mucus/gel-forming)
- WSB1 (WD repeat and SOCS box containing 1)
- DPP4 (dipeptidyl peptidase 4)
- SERP1 (stress associated endoplasmic reticulum protein 1)
- SEC23B (SEC23 homolog B, COPII component)
- PDGFA (platelet derived growth factor subunit A)
- ALOX5AP (arachidonate 5-lipoxygenase activating protein)
- ARMCX3 (armadillo repeat containing X-linked 3)
- SERTAD2 (SERTA domain containing 2)
- GRB10 (growth factor receptor bound protein 10)
- ANG (angiogenin)
- KDELR3 (KDEL endoplasmic reticulum protein retention receptor 3)
- SLC7A11 (solute carrier family 7 member 11)
- NUCB2 (nucleobindin 2)
- PMAIP1 (phorbol-12-myristate-13-acetate-induced protein 1)
- MICAL2 (microtubule associated monooxygenase, calponin and LIM domain containing 2)
- CHAC1 (ChaC glutathione specific gamma-glutamylcyclotransferase 1)
- CXCL8 (C-X-C motif chemokine ligand 8)
- WT1 (WT1 transcription factor)
- DDIT3 (DNA damage inducible transcript 3)
- FKBP11 (FKBP prolyl isomerase 11)
- CA2 (carbonic anhydrase 2)
- IFRD1 (interferon related developmental regulator 1)
- GFPT1 (glutamine--fructose-6-phosphate transaminase 1)
- 1060P11.3
- TUFT1 (tuftelin 1)
- SOX9 (SRY-box transcription factor 9)
- SLC33A1 (solute carrier family 33 member 1)
- FICD (FIC domain protein adenylyltransferase)
- HSPA1A (heat shock protein family A (Hsp70) member 1A)
- MT1M (metallothionein 1M)
- MCFD2 (multiple coagulation factor deficiency 2, ER cargo receptor complex subunit)
- MAFF (MAF bZIP transcription factor F)
- PPP1R15A (protein phosphatase 1 regulatory subunit 15A)
- EIF2AK3 (eukaryotic translation initiation factor 2 alpha kinase 3)
- KLF4 (KLF transcription factor 4)
- HBEGF (heparin binding EGF like growth factor)
- PAPSS2 (3'-phosphoadenosine 5'-phosphosulfate synthase 2)
- EMX2 (empty spiracles homeobox 2)
- PSD3 (pleckstrin and Sec7 domain containing 3)
- TRAM1 (translocation associated membrane protein 1)
- KCTD14 (potassium channel tetramerization domain containing 14)
- MUC4 (mucin 4, cell surface associated)
- TXNRD1 (thioredoxin reductase 1)
- IRF9 (interferon regulatory factor 9)
- ASNS (asparagine synthetase (glutamine-hydrolyzing))
- PLEKHM1 (pleckstrin homology and RUN domain containing M1)
- CEBPG (CCAAT enhancer binding protein gamma)
- NECAP1 (NECAP endocytosis associated 1)
- RIOK3 (RIO kinase 3)
- HSPA6 (heat shock protein family A (Hsp70) member 6)
- CCNA1 (cyclin A1)
- LPAR6 (lysophosphatidic acid receptor 6)
- LARP6 (La ribonucleoprotein 6, translational regulator)
- HYOU1 (hypoxia up-regulated 1)
- JAG1 (jagged canonical Notch ligand 1)
- SNAI2 (snail family transcriptional repressor 2)
- SCGB2A1 (secretoglobin family 2A member 1)
- RGCC (regulator of cell cycle)
- ACBD3 (acyl-CoA binding domain containing 3)
- CTH (cystathionine gamma-lyase)
- GADD45A (growth arrest and DNA damage inducible alpha)
- OSER1 (oxidative stress responsive serine rich 1)
- FAM114A1 (family with sequence similarity 114 member A1)
- GLRX (glutaredoxin)
- MME (membrane metalloendopeptidase)
- DYRK3 (dual specificity tyrosine phosphorylation regulated kinase 3)
- SOCS2 (suppressor of cytokine signaling 2)
- MMP1 (matrix metallopeptidase 1)
- TRIB3 (tribbles pseudokinase 3)
- FCGBP (Fc gamma binding protein)
- PEG3 (paternally expressed 3)
- ASS1 (argininosuccinate synthase 1)
- RCBTB2 (RCC1 and BTB domain containing protein 2)
- CKAP4 (cytoskeleton associated protein 4)
- ISG20 (interferon stimulated exonuclease gene 20)
- DLK1 (delta like non-canonical Notch ligand 1)
- RPS6KA2 (ribosomal protein S6 kinase A2)
- SOX11 (SRY-box transcription factor 11)
- SEC24D (SEC24 homolog D, COPII component)
- NCF2 (neutrophil cytosolic factor 2)
- MAP1LC3B (microtubule associated protein 1 light chain 3 beta)
- DUSP1 (dual specificity phosphatase 1)
- DERL1 (derlin 1)
- DHRS7 (dehydrogenase/reductase 7)
- TMEM41B (transmembrane protein 41B)
- ATF3 (activating transcription factor 3)
- WIPI1 (WD repeat domain, phosphoinositide interacting 1)
- NARS1 (asparaginyl-tRNA synthetase 1)
- CCL20 (C-C motif chemokine ligand 20)
- LY96 (lymphocyte antigen 96)
- SH3GLB1 (SH3 domain containing GRB2 like, endophilin B1)
- CHI3L1 (chitinase 3 like 1)
- SARS1 (seryl-tRNA synthetase 1)
- P4HA2 (prolyl 4-hydroxylase subunit alpha 2)
- NIBAN1 (niban apoptosis regulator 1)
- MTSS1 (MTSS I-BAR domain containing 1)

Decreased expression (286):
ENPP2 FBXO5 PBK COL4A1 PEBP1 TMEM97 MCAM CALM3 GTSE1 CENPM CCNB1 S100A4 ACSF2 KIF20B RACGAP1 ZCCHC24 RAD51 HLA-DPA1 DNA2 KIF18A SLC37A4 CENPF ERBB3 LAMB1 RFC3
MCM2 COL4A2 GINS3 ACOT7 UBE2C SERPINE2 FSTL1 UCP2 GPI LEPR E2F8 CALM1 SPARC CD320 HJURP TYMS TRIP13 DBF4 LSM3 NCAPH S100A10 QDPR NUSAP1 TUBB4B ANP32A
SCD ECT2 SPC25 JPT1 POLR3K ST3GAL5 ADISSP RPP25 FOXM1 KPNA2 ALDOC LIG1 H2AX APOBEC3B FZD7 TROAP SRSF3 PLK1 HMGB2 FBN1 ICMT CKAP2 CDC6 MCM4 PARPBP
CALD1 AP2M1 TPM1 JADE2 PTTG1 AK4 NEIL3 POLA1 UBE2S DAG1 CBX1 MARCKSL1 TACC3 DHCR24 CHRDL1 PON2 TK1 TBC1D16 GSTM3 AURKB SHCBP1 NDC80 CENPN NTS CDCA8
FANCI PKM DNMT3B SORD ANP32E ATAD2 DHFR CDC45 TMEM14A PGAM1 NETO2 LMNB1 NR2F2 RAD54B ESPL1 EBP ARL6IP1 HADH NCAPG PLP1 ALDH1A3 DTL UBR7 FABP5 MYBL2
RRM2 CIT KIF22 SRPX ZWINT PSIP1 HLA-DPB1 ORC6 XPO1 OIP5 NCAPG2 ERCC6L PCLAF DNM1 CENPA DNAJC9 PKMYT1 ARHGAP19 STMN1 CDKN2C PAFAH1B3 FAM111A CCNG1 BRCA1 LMNB2
POLE2 TMPO UNG KIF23 IGFBP7 KIF4A AKAP7 CHEK2 TECR NME4 TFAP2B SMC2 POLD1 SMC1A MCM3 ASF1B TUBB FASN MCM6 CTSC DEPDC1 RRM1 SUV39H1 CXCL14 SMAD3
KIF14 MCM5 CDC25A H2AC25 KIF11 CSE1L KANK2 MGP SPAG5 BIRC5 CCNF MKI67 SKP2 CDCA4 NPY SPDL1 TDP1 BAMBI H2AZ1 CCNA2 DCK CTNNAL1 KIF18B GINS1 S100B
MCM7 RGS5 EXO1 NRGN NEK2 CENPE TTK DKK1 KIF15 TPX2 CENPU ASPM NCAPD2 CDKN3 PRC1 LSM4 SNRNP25 BLM PLK4 CDCA3 SLC2A4RG CARHSP1 CKS1B H4C3 GGH
FEN1 EDNRB F2R MELK CCNB2 RFC5 ITGB5 CHAF1A CTSV KIF2C CCNE2 IGFBP4 HLTF TOP2A MAP2K6 MAD2L1 NCAPD3 HMG20B DLGAP5 SLC25A10 ADD3 RNASEH2A PCNA GPSM2 PSRC1
RPA3 DUT MPHOSPH9 MCM10 VRK1 BUB1 ZWILCH CEP55 H1-10 NUP210 CNP KIFC1 KIF20A CDT1 SNRPF PIMREG CDK1 CD59 FABP4 POLA2 B3GNT1 CDC25C TFDP1 SMC4 EIF4A3
HMMR CKS2 TIMELESS CDC25B USP1 STOM PTMA RAD51AP1 GINS2 AURKA TUBG1
